CRCGN015_MCF10A.TP53.M_24H:I19
Homo sapiens, Harmonizome dataset Carcinogenome Chemical Perturbation Carcinogenicity Signatures

thiotepa 98.88 um perturbation at 24 h in MCF10A.TP53.M (Carcinogenome)

Set type: small molecule perturbation
Association: gene-small molecule perturbation associations by differential expression of gene following small molecule perturbation
Measurement: gene expression by L1000 assay

Increased expression (17):
PEX11A CCDC85B PLCB3 IKBKE B4GAT1 TM9SF3 ACLY GNA15 DNM1 TMCC2 RAI14 GRB7 REG3A ATP8B4 TG LYN EDEM1

Decreased expression (21):
ANKRD10, KRT14, CTNND1, DHRS7, NSDHL, CIAPIN1, SSR4, EZH2, TMX2, GAS2, RNF4, NAXD, REXO2, SORBS3, DDIT4, IKBKG, PRPF3, ALDH7A1, RPS5, CETN2, IRAK1
